Gene list: CPC001 HCC515 24H-ag-879-10.0
Species: Homo sapiens
Database: Enrichr library LINCS L1000 Chem Pert
Set type: genes differentially expressed after treatment with a drug or compound
Resource: https://clue.io/

Up-regulated or higher (96):
- ADCY2 (adenylate cyclase 2)
- ADCYAP1 (adenylate cyclase activating polypeptide 1)
- ADD3 (adducin 3)
- AGXT (alanine--glyoxylate aminotransferase)
- AKR1C2 (aldo-keto reductase family 1 member C2)
- ALDH1L1 (aldehyde dehydrogenase 1 family member L1)
- AMDHD2 (amidohydrolase domain containing 2)
- APEH (acylaminoacyl-peptide hydrolase)
- ARHGAP25 (Rho GTPase activating protein 25)
- ASRGL1 (asparaginase and isoaspartyl peptidase 1)
- BCR (BCR activator of RhoGEF and GTPase)
- BTF3P11 (basic transcription factor 3 pseudogene 11)
- BUB1 (BUB1 mitotic checkpoint serine/threonine kinase)
- C2CD5 (C2 calcium dependent domain containing 5)
- C5 (complement C5)
- CACNA1D (calcium voltage-gated channel subunit alpha1 D)
- CACNB2 (calcium voltage-gated channel auxiliary subunit beta 2)
- CALM1 (calmodulin 1)
- CAV2 (caveolin 2)
- CAV3 (caveolin 3)
- CCL25 (C-C motif chemokine ligand 25)
- CCNA2 (cyclin A2)
- CCP110 (centriolar coiled-coil protein 110)
- CD7 (CD7 molecule)
- CDH3 (cadherin 3)
- CDHR1 (cadherin related family member 1)
- CDKN1B (cyclin dependent kinase inhibitor 1B)
- CFH (complement factor H)
- CFLAR (CASP8 and FADD like apoptosis regulator)
- CFP (complement factor properdin)
- CHRNG (cholinergic receptor nicotinic gamma subunit)
- COL8A2 (collagen type VIII alpha 2 chain)
- COPS7A (COP9 signalosome subunit 7A)
- CPA4 (carboxypeptidase A4)
- CROCC (ciliary rootlet coiled-coil, rootletin)
- CWC25 (CWC25 spliceosome associated protein)
- DBH (dopamine beta-hydroxylase)
- DCAF10 (DDB1 and CUL4 associated factor 10)
- DENND2D (DENN domain containing 2D)
- DIO3 (iodothyronine deiodinase 3)
- DLEC1 (DLEC1 cilia and flagella associated protein)
- DMRT1 (doublesex and mab-3 related transcription factor 1)
- DNAH9 (dynein axonemal heavy chain 9)
- DNMT3L (DNA methyltransferase 3 like)
- DSE (dermatan sulfate epimerase)
- DTX3 (deltex E3 ubiquitin ligase 3)
- EDEM3 (ER degradation enhancing alpha-mannosidase like protein 3)
- EEF1D (eukaryotic translation elongation factor 1 delta)
- EI24 (EI24 autophagy associated transmembrane protein)
- EPOR (erythropoietin receptor)
- ERLIN1 (ER lipid raft associated 1)
- ESR2 (estrogen receptor 2)
- ETV2 (ETS variant transcription factor 2)
- EZH1 (enhancer of zeste 1 polycomb repressive complex 2 subunit)
- FAM149B1 (family with sequence similarity 149 member B1)
- FAM20B (FAM20B glycosaminoglycan xylosylkinase)
- FDFT1 (farnesyl-diphosphate farnesyltransferase 1)
- FOXE1 (forkhead box E1)
- GAR1 (GAR1 ribonucleoprotein)
- GCFC2 (GC-rich sequence DNA-binding factor 2)
- GGA2 (golgi associated, gamma adaptin ear containing, ARF binding protein 2)
- GJD2 (gap junction protein delta 2)
- GPHN (gephyrin)
- GRID2 (glutamate ionotropic receptor delta type subunit 2)
- GTSE1 (G2 and S-phase expressed 1)
- HDAC5 (histone deacetylase 5)
- HHEX (hematopoietically expressed homeobox)
- HINT1 (histidine triad nucleotide binding protein 1)
- HNRNPUL2 (heterogeneous nuclear ribonucleoprotein U like 2)
- HPRT1 (hypoxanthine phosphoribosyltransferase 1)
- HS2ST1 (heparan sulfate 2-O-sulfotransferase 1)
- HSBP1 (heat shock factor binding protein 1)
- HSD17B11 (hydroxysteroid 17-beta dehydrogenase 11)
- IMPDH1 (inosine monophosphate dehydrogenase 1)
- JUN (Jun proto-oncogene, AP-1 transcription factor subunit)
- LINC03124 (long independently transcribed non-coding RNA 3124)
- MPC2 (mitochondrial pyruvate carrier 2)
- NOSIP (nitric oxide synthase interacting protein)
- PACSIN3 (protein kinase C and casein kinase substrate in neurons 3)
- PCK2 (phosphoenolpyruvate carboxykinase 2, mitochondrial)
- POLD4 (DNA polymerase delta 4, accessory subunit)
- POLE2 (DNA polymerase epsilon 2, accessory subunit)
- PPARG (peroxisome proliferator activated receptor gamma)
- PTK2B (protein tyrosine kinase 2 beta)
- RAP1GAP (RAP1 GTPase activating protein)
- RIGI (RNA sensor RIG-I)
- RPA2 (replication protein A2)
- SDHAF3 (succinate dehydrogenase complex assembly factor 3)
- SLC27A3 (solute carrier family 27 member 3)
- STXBP2 (syntaxin binding protein 2)
- SYK (spleen associated tyrosine kinase)
- TAX1BP1 (Tax1 binding protein 1)
- THAP11 (THAP domain containing 11)
- TRAPPC3 (trafficking protein particle complex subunit 3)
- TRIM13 (tripartite motif containing 13)
- VWA7 (von Willebrand factor A domain containing 7)

Down-regulated or lower (239):
AAK1, AASS, ABCE1, ABHD2, ACO2, ACOT13, ACTA1, ACTB, ACTG2, ACTR5, ADAM5, ADAMTS7, ADCK2, ADCY1, ADGRA2, ADGRE3, ADRB2, AEBP1, AHCYL2, AKAP8L, AKR1C1, AKT1, ALAD, ALOX12, ALOX12B,
ALOX5, AMBRA1, AMD1, AMH, ANAPC5, ANKHD1, ANKLE2, ANKRD12, ANKRD2, ANKRD27, ANO10, ANXA3, ANXA5, AP1M2, AP4S1, APAF1, APOA1, APP, APPBP2, APRT, ARAP3, ARFGEF2, ARHGAP26, ARHGDIB, ARHGEF10,
ARL1, ARL2, ARMC8, ARMCX5, ARSB, ASB1, ASB8, ASNS, ASTN1, ATP5MJ, ATP6AP2, ATP6V0A1, ATP8B4, BABAM2, BACH1, BAD, BCAR3, BCL2, BCL6, BICC1, BTD, BTN3A1, C19orf53, C22orf46P, C2CD2,
C7, CACNA1I, CADM4, CALU, CCNK, CD164, CD47, CD6, CDC16, CDC42EP3, CDH18, CDK2, CDKL5, CENPA, CES3, CETP, CHD9, CHKB, CHRNA4, CIAO3, CLDN11, CLDN9, CLEC5A, CLIC3, CLTC,
CNIH1, CNOT4, CNTLN, COL11A2, COL4A6, COL5A1, COMT, COX5B, COX6A1, CRISP3, CRK, CSGALNACT2, CTRL, CXCL1, CYP2C9, CYP51A1, DAXX, DBN1, DCAKD, DEGS1, DLX4, DNAAF1, DNAJA2, DNAJC1, DNAJC9,
DUSP7, DYNC1H1, EED, EGFR, EIF4EBP1, EIF4G1, ELMO1, ELOVL5, ENOPH1, EPS8L2, ETF1, FAM13A, FBXW4P1, FERMT2, FGF18, FGFR1, FGFR2, FLJ11292, FN3KRP, FOLH1, FRAT1, FRAT2, FUBP1, FUT2, FXYD3,
GABRG2, GAS7, GDF2, GFI1B, GK, GMIP, GML, GNAS, GNB3, GPATCH3, GPLD1, GPM6A, GPX7, GRIA2, GTF2A1, GUCA2B, GUCY1A2, H2AC4, H2AC6, H2AC8, H2BC5, HAL, HMGCS1, HNRNPC, HNRNPH2,
HOXC4, HPCA, HROB, HUS1, IDH3G, IER3IP1, IKBKE, IL1B, IPO9, ITCH, ITGB5, JMJD6, KCND3, KCNJ12, KDELR2, KIF14, LAGE3, LRRC41, LSR, MBTPS1, MRM2, MTA1, MYDGF, NENF, NOLC1,
NTRK2, NUCB2, OGT, OXCT1, PAFAH1B3, PGGT1B, PIGH, PIP4K2B, PLEKHH3, PNMT, POP4, PPP1R13B, PRP4K, PRPF18, PRUNE1, PSME2, PTPN21, PTPRC, RPL39L, RPN1, SACK1E, SATB1, SMIM2, SNHG20, STAT5B,
TALDO1, TANC2, TDRD3, TFDP1, TGFBR2, TIMM17B, TNFRSF25, TOMM34, TRAM2, TSLIG2, URI1, WASF3, XBP1, ZC2HC1C
